CPC014 VCAP 24H-BRD-U29336476-10.0
Homo sapiens, Enrichr library LINCS L1000 Chem Pert

Set type: genes differentially expressed after treatment with a drug or compound
Resource: https://clue.io/

Up-regulated or higher (176):
AASS, ABCA5, ACTG1, ADAP2, ADCY2, ADCYAP1, ADH5, AHCYL2, ALDOB, ALOX5AP, AMDHD2, ANK1, ANKRA2, AOC3, APBB2, APLNR, APLP1, APMAP, APOE, APPBP2, ARHGAP19, ARHGAP22, ARID1A, ATP2B1, ATP5MJ,
ATXN2L, BABAM2, BCL7C, BEST2, BMP3, C11orf71, C1orf116, CACNA1D, CACNB2, CACNG5, CALD1, CALU, CAMK2B, CAPN10, CAPRIN1, CBX3, CCDC59, CCDC6, CCKAR, CCND2, CD40, CDC14B, CEP104, CEP72, CFH,
CHMP6, CLASP2, CLCN4, CLCNKB, CLEC16A, CLEC4A, CNMD, CRAT, CRBN, CTAGE11P, CYP4F11, DCAF11, DEFB1, DICER1, DNAH6, DPM2, DR1, DSTNP2, DTL, DTNA, DYNC1LI1, DYNC1LI2, DYRK2, E2F3, ECH1,
EDEM2, EDEM3, EI24, EIF1AX, EIF2D, EIF4G3, ELP4, EMG1, EPS15, ESR1, ETV2, FBLN1, FEZ2, FOXC2, FRS2, GCFC2, GHR, GHRHR, GOLGA1, GPD2, GSTA3, HAVCR1, HCCS, HIC2, HIGD1B,
HIGD2A, HLA-DRA, HOXB8, HSP90B1, ICOS, IL12A, IL4R, IL6ST, ILK, INHBE, ITPR1, KCNQ1DN, LOX, LOXL2, MAP2K2, MAPKAPK2, MEIS3P1, MT1G, MTMR7, NABP1, NASP, NBR1, NCR3, NFKBIA, NOX1,
NOX4, NPAT, NPY, NRF1, OAT, ODR4, OTUB1, P4HA2, P4HTM, PACRG, PCGF2, PKP3, PLCB3, PMEPA1, PMM2, PNP, PPFIBP2, PPIA, PPP2R5D, PRCP, PRKCQ, PTK2B, PTPN21, QKI, RAB3GAP2,
RAD50, RSU1, RTF1, SIRT3, SLC17A7, SMC1A, SORBS3, SPAG7, SZRD1, TAF1A, TAF4, TALDO1, TANC2, TBC1D9, TLCD3A, TMEM230, TP53BP1, TPI1, UBQLN2, VWA7, WASHC3, WASHC4, WFDC8, WSB1, WWC2,
XK

Down-regulated or lower (179):
ABCC6, ABCF1, ABHD2, ACOT7, ACSL3, ACSL5, ACTN4, ADAM12, ADCY9, ADGRE3, ADK, ADPRM, ADRB1, AGBL3, AKT1, ALDH3B1, AMD1, AMH, ANKRD36BP2, APBA2, APOC4, ARF1, ARID5A, ARPC5, ASIC1,
ASIC3, ATF5, ATOX1, ATP7A, ATRX, BCAR3, BCL6, BEND5, BMAL1, BMP1, BTC, C19orf53, C9, CABIN1, CADM3, CAMK2B, CAPN2, CAPNS1, CASP3, CCDC81, CCDC88A, CCL5, CCNH, CCT5, CD24,
CD86, CDKN1A, CDS1, CDX4, CEACAM5, CETN3, CHD9, CLK4, CNOT4, COBLL1, COL8A2, COLGALT2, COPB2, CRISP3, CRK, CROCC, CTTN, CYLC1, CYP1A1, DAXX, DCAF6, DFFA, DGKA, DKC1, DLGAP1,
DNAJC28, DPP6, DRD2, DRD3, DTNA, EDA, EED, EFCAB14, EIF1, EML3, EPM2A, EPRS1, EPS8L2, ESS2, ETS2, EVA1B, FAM184A, FBN1, FBN2, FBXO11, FCER1G, FCGR2C, FCMR, FETUB, FLI1,
FLJ11292, FN3K, GAD1, GAS6, GATA3, GFRA4, GLOD4, GNA11, GNB1, GNG5, GOSR2, GPR161, GRK3, GUCY1A2, H2BC8, HAUS6, HGF, HLA-DPA1, HR44, HROB, ICA1, IGSF3, IKBKB, ILRUN, JADE2,
KYAT3, LAGE3, LINC00652, LSR, MYL9, NGRN, NIBAN1, NRCAM, NRG1, NRIP1, OPLAH, OXCT1, PIP4K2B, PLEKHH3, PRKACA, PROS1, PSG6, PSME1, QTMAN, RACK1, RBM6, RFX5, RIDA, RPL39L, RRP8,
SCP2, SHB, SLF2, SMNDC1, SNCA, SPTAN1, STK25, TIMM17B, TMEM242, TPD52L2, TRAPPC6A, UBE3B, UBE3C, VAT1, VIPAS39, ZMYM2, ZNF783, ZNF787, ZNF79, ZNF839, ZNHIT2, ZNHIT3, ZNHIT6, ZP2, ZPBP,
ZSCAN12, ZSCAN16, ZYX, ZZEF1
